Organism: Homo sapiens
Source: Harmonizome dataset LINCS L1000 CMAP CRISPR Knockout Consensus Signatures
Set type: gene perturbation
Association: gene-gene associations by differential expression of gene A following perturbation of gene B
Measurement: gene expression by L1000 assay

Increased expression (250):
POLG2, CXCL10, GSTA4, GNAS, RPL10, CD36, CXCL9, ADH1B, FASN, SRSF1, BCHE, MEIS1, GUSBP3, FSTL1, RARRES2, RHOBTB3, PTGER4, IFI44L, GPATCH8, ATP2B4, TUBB2A, SFRP1, SPINK2, C1QTNF3, PLA2G2A,
CADM1, IGFBP2, MCOLN1, CBS, CALD1, ITM2A, ASPN, IDO1, WWC3, LPCAT1, GBP1, PEG10, UCHL1, MEX3D, SPRY1, PGC, CD320, LUC7L3, LPXN, RGS5, USP32P2, LONP2, ALDH3A2, PAX6, ECI2,
CD164, RBPMS, REG3A, PBX3, PFN2, RHOA, ENO2, VKORC1, CD83, MAOA, SLC25A1, LDOC1, PTGIS, EFNB2, AKR1B1, VPS72, BHMT2, LCP1, FGL2, EPHB2, KANK2, PRKAR1A, IGFBP5, TCF4, FHL1,
TNFSF4, RAPSN, ARHGEF40, MEIS2, PLS3, FANCL, GAS1, MGP, GSTT1, ACTB, CMTR1, HOXB6, PCGF2, CROCCP2, L1CAM, PTK2, PMP22, PLCB3, KLF4, CXCL11, BNIP3, PLAT, PMEL, DEGS1, PCK1,
PDE3B, COL4A5, NELFCD, LRP1, CBX1, TUBB2B, SLC37A4, ZNF589, AP1S2, ANKS1B, ENPP1, LSS, ECHDC2, LIG1, FAM30A, LHFPL6, TOX3, AHCYL1, CCR5, TMEM14A, AURKB, ZBTB20, TMX1, HOPX, GNG12,
SSBP2, PDGFRL, AKR7A3, ITGAL, SKP2, TEX2, CD99, ADA, PEX11B, NOTCH2NLA, IL2RB, TMEM109, TTR, HLA-DPA1, METTL3, SUN1, TRAF1, CCL19, CCNB1, AKR1B10, ZDHHC6, GZMB, WT1, INSM1, ACADVL,
CYP2C9, MPDZ, RERE, IFIT1, PCMTD2, ZSCAN18, NCAM1, CXCL14, FABP4, DHRS1, KLRK1, TYR, DNAJA3, ADGRF5, TARDBP, KIF1B, IGSF3, DEK, PFKL, MCM3, EPHX3, SERPING1, CAPZB, SH3BGRL, HDHD5,
PNISR, CCL11, COG5, RSAD2, IGFBP3, ALDH7A1, TSPAN12, NKTR, HLTF, SNHG14, EXTL2, SFTPC, JAM2, ATP10D, CXCL13, CALR, PIP4K2B, LIMCH1, CCL4, BST2, KIF20A, SERPIND1, ASPM, MN1, RIPK4,
HOXB2, ABCB4, AKR7A2, ITGA7, SST, OGT, SPTSSA, IL13RA2, PITPNC1, ANP32E, RBM6, CENPF, TNS2, TSPAN13, SLC25A4, ATP13A3, GBA1LP, ZNF692, TNKS, GNG11, SNX10, GPX3, TBC1D2B, AKT1, FAM3C,
TMCO6, MTA1, RASIP1, NCKIPSD, NOTCH2, REG1A, LAMA4, ELP1, GLI3, SYNPO, CBR4, ERG28, ACACA, S100A2, GLO1, TENM3, ITM2B, MFAP4, AMT, ZEB2, MFAP5, CDC42BPB, EHMT2, NUP43, PIN1

Decreased expression (250):
LTF, S100P, PUF60, CYBA, SLPI, HSPA1A, TCN1, DKK1, SCGB2A1, MS4A3, OLFM4, G0S2, BAG3, CXCL8, ARHGEF12, CASP10, ELANE, TACSTD2, EPCAM, PITX3, ALOX5, CCL20, CYP4B1, SLC2A5, DEFA4,
CSGALNACT1, CSTA, LCN2, HSPH1, MT1X, CYP1B1, CEACAM8, RBM34, CRISP3, H1-0, PRPF4, KRT23, GABRP, GUCY2C, S100A12, NEFH, BCAS1, UCP2, DEPTOR, MMP7, BPI, MSMB, MFAP3L, CHI3L1, AQP3,
SLC30A1, GADD45A, ELF1, GLOD4, CDKN1A, BHLHE41, DUSP3, DDIT3, ANXA3, SYT1, NTRK2, MAP1LC3B, MYBPC1, IPO13, ITM2C, CCN2, NRIP3, MGAM, WFDC2, USP7, CLEC11A, PRTN3, TNNT1, GRAMD1C, CALB1,
ZFP36L2, F2RL1, RBM47, HOMER1, PDZD8, TIMM9, ISG20, CAMP, CFD, CEBPB, LST1, INSR, AZIN1, IL1R1, MT1F, FGF13, VAMP8, CLDN10, ANO10, ADD3, CEBPG, DDAH1, MT1H, ABCG2, PPM1H,
AZU1, CEMIP, PPP2R3C, PRRG1, TARP, SLC39A4, S100A8, PYCARD, KRT15, NT5E, GPRC5B, TGFA, CNOT4, PHLDA1, CA2, DNAJB9, ANXA4, CHST15, ELF3, TNFAIP6, DRC8, SLC2A3, SERPINA1, HBD, FTH1,
MPO, RGS10, CSF3R, MMP8, FA2H, DNAJC6, PELI1, RYBP, SLC22A4, DACH1, EEF1D, SAT1, LRIF1, FPR1, TRIM29, GADD45B, RCAN1, HEPH, THEMIS2, ANXA1, PLLP, C1orf54, STK24, CLIC5, FAIM2,
KRT14, MT1HL1, DDX21, LGALS3, CRYAB, PMP2, CKS2, POU4F1, DLK1, SORL1, GAD1, SCGB1D2, GAB2, CPM, CAB39, NME5, SLC1A1, SH3BGR, MNAT1, SLC14A1, CLDN8, MKNK2, BIRC2, GPX7, UAP1,
RTN2, MOG, MT1G, PERP, EBAG9, PMAIP1, FBXW7, ARG1, SNCA, IER3, LY75, ETF1, KRT5, SERINC5, IFRD1, EIF6, FDX1, PYROXD1, UPP1, PPIF, MZB1, ITGAM, BGN, RELB, SNAP25,
YBX3, BAMBI, OLR1, PPP1R16B, BST1, SPINT2, ENC1, UBE2B, SLC35F2, UGCG, GOLT1B, C3orf52, CLEC5A, SMAD2, TSPYL5, ANXA11, WTAP, MICB, SLC6A14, CTSS, CRIP1, ATP6V1G1, MOBP, SPINT1, DCLK1,
FOLR1, CDH13, NRBF2, XPNPEP1, FOXC1, FAM171A1, CDS1, MDK, EREG, CEACAM6, H2AC6, BID, GPRC5A, GPSM3, TM6SF1, LILRA2, IRAK3, TIGAR, KLF2, GLB1L2, KCNQ1, RGCC, CLC, AGO2, PLEKHF2

Gene set: SASH3
SAM and SH3 domain containing 3. The protein encoded by this gene contains a Src homology-3 (SH3) domain and a sterile alpha motif (SAM), both of which are found in proteins involved in cell signaling. This protein may function as a signaling adapter protein in lymphocytes.[provided by RefSeq, Sep 2009] (NCBI Entrez Gene Database, 54440)
Link: https://ncbi.nlm.nih.gov/gene/54440
